Organism: Homo sapiens
Source: Harmonizome dataset Tahoe Therapeutics Tahoe 100M Perturbation Atlas
Set type: drug perturbation
Association: gene-drug perturbation associations by differential expression of gene following drug perturbation
Measurement: gene expression by RNA-seq

Increased expression (100):
- VEGFA (vascular endothelial growth factor A)
- WAC (WW domain containing adaptor with coiled-coil)
- ANKRD11 (ankyrin repeat domain 11)
- RBM39 (RNA binding motif protein 39)
- RNF145 (ring finger protein 145)
- TNFRSF10B (TNF receptor superfamily member 10b)
- PPP2R2A (protein phosphatase 2 regulatory subunit Balpha)
- EREG (epiregulin)
- KRT8 (keratin 8)
- MED13L (mediator complex subunit 13L)
- MDM2 (MDM2 proto-oncogene)
- SPTBN1 (spectrin beta, non-erythrocytic 1)
- TFG (trafficking from ER to golgi regulator)
- DSCAM (DS cell adhesion molecule)
- FAM13A (family with sequence similarity 13 member A)
- KDM3A (lysine demethylase 3A)
- KDM6A (lysine demethylase 6A)
- COPA (coat protein complex I subunit alpha)
- ZFAND3 (zinc finger AN1-type containing 3)
- EIF4A2 (eukaryotic translation initiation factor 4A2)
- GRB10 (growth factor receptor bound protein 10)
- PICALM (phosphatidylinositol binding clathrin assembly protein)
- UBE2D3 (ubiquitin conjugating enzyme E2 D3)
- CNOT1 (CCR4-NOT transcription complex subunit 1)
- GFPT1 (glutamine--fructose-6-phosphate transaminase 1)
- HSPA9 (heat shock protein family A (Hsp70) member 9)
- DYRK1A (dual specificity tyrosine phosphorylation regulated kinase 1A)
- CCNL1 (cyclin L1)
- EPS8 (EGFR pathway substrate 8, signaling adaptor)
- PUM1 (pumilio RNA binding family member 1)
- KMT2E (lysine methyltransferase 2E (inactive))
- ZNF292 (zinc finger protein 292)
- FAT1 (FAT atypical cadherin 1)
- USP3 (ubiquitin specific peptidase 3)
- UBA6 (ubiquitin like modifier activating enzyme 6)
- AHNAK (AHNAK nucleoprotein)
- NUP58 (nucleoporin 58)
- OGA (O-GlcNAcase)
- CTNNB1 (catenin beta 1)
- SLC25A36 (solute carrier family 25 member 36)
- SREBF2 (sterol regulatory element binding transcription factor 2)
- PGK1 (phosphoglycerate kinase 1)
- YTHDC1 (YTH N6-methyladenosine RNA binding protein C1)
- XPO1 (exportin 1)
- GSK3B (glycogen synthase kinase 3 beta)
- GARS1 (glycyl-tRNA synthetase 1)
- CCNY (cyclin Y)
- RAB1A (RAB1A, member RAS oncogene family)
- TXNIP (thioredoxin interacting protein)
- FUBP1 (far upstream element binding protein 1)
- PUM2 (pumilio RNA binding family member 2)
- YWHAZ (tyrosine 3-monooxygenase/tryptophan 5-monooxygenase activation protein zeta)
- MACF1 (microtubule actin crosslinking factor 1)
- PARD3 (par-3 family cell polarity regulator)
- AFDN (afadin, adherens junction formation factor)
- PLAUR (plasminogen activator, urokinase receptor)
- NCKAP1 (NCK associated protein 1)
- FHIP1A (FHF complex subunit HOOK interacting protein 1A)
- B4GALT5 (beta-1,4-galactosyltransferase 5)
- STRN3 (striatin 3)
- ITGB1 (integrin subunit beta 1)
- FXR1 (FMR1 autosomal homolog 1)
- RREB1 (ras responsive element binding protein 1)
- TNKS (tankyrase)
- RYBP (RING1 and YY1 binding protein)
- NAMPT (nicotinamide phosphoribosyltransferase)
- APP (amyloid beta precursor protein)
- HELZ (helicase with zinc finger)
- NEK7 (NIMA related kinase 7)
- TM9SF3 (transmembrane 9 superfamily member 3)
- HSP90AB1 (heat shock protein 90 alpha family class B member 1)
- EWSR1 (EWS RNA binding protein 1)
- SPPL3 (signal peptide peptidase like 3)
- FNBP1L (formin binding protein 1 like)
- TMSB4X (thymosin beta 4 X-linked)
- RBPJ (recombination signal binding protein for immunoglobulin kappa J region)
- DHX15 (DEAH-box helicase 15)
- RSRC2 (arginine and serine rich coiled-coil 2)
- HNRNPA3 (heterogeneous nuclear ribonucleoprotein A3)
- WDR43 (WD repeat domain 43)
- MARCHF6 (membrane associated ring-CH-type finger 6)
- MYO5B (myosin VB)
- MYH9 (myosin heavy chain 9)
- INSIG1 (insulin induced gene 1)
- ADAM17 (ADAM metallopeptidase domain 17)
- TBL1XR1 (TBL1X/Y related 1)
- TIAL1 (TIA1 cytotoxic granule associated RNA binding protein like 1)
- ERRFI1 (ERBB receptor feedback inhibitor 1)
- HSPA8 (heat shock protein family A (Hsp70) member 8)
- PCBP2 (poly(rC) binding protein 2)
- PRRC1 (proline rich coiled-coil 1)
- KCMF1 (potassium channel modulatory factor 1)
- SPAG9 (sperm associated antigen 9)
- CYP51A1 (cytochrome P450 family 51 subfamily A member 1)
- CTNND1 (catenin delta 1)
- FDFT1 (farnesyl-diphosphate farnesyltransferase 1)
- PPP6R3 (protein phosphatase 6 regulatory subunit 3)
- YME1L1 (YME1 like 1 ATPase)
- UBR5 (ubiquitin protein ligase E3 component n-recognin 5)
- MORF4L1 (mortality factor 4 like 1)

Decreased expression (100):
GAPDH, PTMA, TMSB10, RPS6, HSP90B1, SLC12A2, RPL35A, RPLP1, TPT1, RPS8, RPL34, GMDS, FTL, S100P, ATP1B1, CEMIP, FTH1, RPL12, S100A6, PTPRK, HSP90AA1, CADPS, RPL23, RPS19, RPL26,
LOC102724023, RPL9, MUC6, RPLP2, S100A10, MUC5AC, PHLDA1, NPSR1, HMGA1, RPL31, FOS, RPS25, RPS12, RPL11, S100A9, RPL19, ITGA6, ITPR2, RPL28, AGR2, NALF1, RPS23, ALCAM, RPS3, RPLP0,
GCC2, PABPC1, ASPH, RPL36, RPS24, ANTXR2, RPL37A, PDE4D, RPL5, RPS27, CD44, CD55, CEACAM5, RPS27A, RPS29, RPS14, RPL17-C18orf32, ANXA1, EMP1, LMNA, RPL8, RPS16, IMMP2L, EXT1, PTPRR,
RACK1, AKAP9, MBD5, GOLGB1, RPS2, PPP3CA, RPS5, RPS13, RPL27A, LAMA4, RPS11, EHBP1, RPL7, POF1B, TFF3, LOC112694756, ASTN2, RPS17, RPL7A, GDF15, CALB1, RPL18, FOXP1, GPHN, BPTF

Gene list: Asciminib_LS 180
Asciminib perturbation in LS 180 cell line (Tahoe Therapeutics)
